Gene set: AK4
Species: Homo sapiens
Database: Enrichr library LINCS L1000 CRISPR KO Consensus Sigs
Set type: genes differentially expressed after knockdown, knockout, mutation or overexpression of the named gene
Resource: https://maayanlab.cloud/sigcom-lincs/#/Download

Up-regulated or higher (247):
ZFPM2, IGFBP5, MDK, ADD3, PDP1, CTSO, ACAT2, TMPO, BGN, AEBP1, PCCA, GLO1, CHN2, LMNB1, DSE, GZMB, KHK, THBS1, GAS1, ARL6IP1, PAK1IP1, IFRD2, NUDT4, UNG, SLC39A4,
MTTP, PDLIM3, LEF1, RPN1, KRAS, FGFR3, FAP, AKR7A3, CALD1, ANPEP, SULF1, PCK1, TDG, SLC5A6, KRT19, ISG15, EIF3B, TIMP3, AQP9, MYO1D, SORD, THBS2, MFAP2, SERINC5, DEFA5,
GTSE1, HIC2, PHTF2, IQGAP2, ACP5, RNF130, IRF7, LYPLA1, GMPR, GCH1, CXCL12, GINS2, COBLL1, WASF1, COMP, C2CD5, SERPINA6, NRGN, VCAM1, PCP4, PER3, TMT1A, CBFA2T3, DNAJC15, ACKR3,
TDP2, EPHB2, GPSM2, TPST2, ENPP4, SSX2IP, PBK, FBXO21, CYP4A11, RHOB, POGLUT2, ABAT, HOXC6, TSPAN13, ENPP2, EPHX2, ANGPTL2, OLFML2B, RPA3, DACT1, RNF43, COL10A1, RBP1, MYL9, JOSD1,
RNF138, ASPN, SLC12A2, LAMP5, DLGAP5, CRIP1, ROCK2, GUCY1A1, PPBP, IARS2, CRY1, VANGL1, MMP11, ALDOB, SIGIRR, SLC6A8, LRRC15, TRAF5, C2, ASRGL1, MLF1, RAB20, BIRC2, DCXR, FABP1,
PWP1, MOB1A, GALNT6, NAT1, SLC39A14, TFR2, NUSAP1, NLRP2, LYZ, ALDH4A1, FAM234B, GUK1, PTK2, DCTPP1, ACD, CENPX, CCP110, GAS2L1, RNF144A, CRISPLD2, C1QTNF3, PBLD, THY1, SPINT2, TMEM106C,
DACH1, ESR1, COL6A2, TGFBI, PF4, CTSZ, HEBP1, MMP13, UTP14A, ATP2A3, TMSB15A, ENO2, EPYC, CLDN3, SCUBE2, AGO1, TBC1D9, RPS6KA5, PENK, SERPINF1, CDC20, HS2ST1, CTSK, FEZ1, HEPH,
FST, CBR3, FZD5, SHTN1, AKR7A2, HAT1, SIDT2, ACSM3, SLC25A13, FERMT2, SKP2, HSD11B1, NEK2, OGDHL, PRUNE2, FKBP1B, KLF10, IGFBP2, PSD3, FOXM1, CCDC47, CKB, COL8A2, FBP1, PLA2G4A,
INSIG1, GCHFR, CORO1C, TFDP1, AURKA, PUF60, GINS1, RACGAP1, OMD, PSME1, STAT1, CCNE2, NFATC3, CUX2, ZBTB18, CCNB1, DUSP3, EPCAM, GREM1, GPM6B, GCAT, HTRA1, STEAP1, COL11A1, F13A1,
HMGB2, ZNF331, RAB40B, REG3A, ARFGAP3, PAH, GNAQ, SLC37A4, MX1, KPNA2, ECI2, KRT20, EFHD1, HPRT1, RRM2, CNBP, ZCCHC10, ZNF423, CERK, ESRP1, WBP1L, TOB1

Down-regulated or lower (247):
SPRY2, CRIM1, PI3, FN1, TIMP1, BTG1, YWHAB, AREG, BEX1, ABLIM1, QSOX1, LY6D, ADGRF5, GALNT14, TMPRSS11E, TFPI, TMPRSS11D, GADD45A, CREB3L2, OXA1L, UQCC1, MGLL, KRT14, HOPX, LIMCH1,
TNFSF10, PLXND1, IDH1, DEFB1, FMO2, AKR1C1, CDH19, NRP1, MACF1, MBD2, AKR1C2, TRAP1, ITM2A, IL1RN, PRTN3, GNAS, TENT5A, RFTN1, HSPA1A, SPP1, LPL, FGG, DSG3, NCK1, CLCA2,
CTSG, TGM1, PODXL, ANKRD10, CD55, DSC3, NES, IVL, TRIM16, KRT13, ADM, DEPP1, TARBP1, CLIP1, ANXA3, SPRR1B, SERPINB2, ALDH3B1, HSPB8, PERP, MS4A3, LMAN1, SFTPD, BMP2, RPL36,
OXTR, PARD3, SCPEP1, AQP3, KRT16, CST7, RARRES1, ACSL1, EGR1, ELANE, TACSTD2, DST, SCEL, CD59, S100A11, CALR, RGS13, ABCA1, DEFB4A, MATN2, DUSP4, ELK3, LY96, PITX1, CXCL8,
HMGA2, ITIH5, ADAM10, FGA, SERPINB3, CSTA, GCNT3, MVP, MFGE8, KRT23, ME1, FZD6, SGK1, PFKFB3, TFPI2, SPRR1A, NSDHL, PTN, KRT17, SUPV3L1, AHNAK2, PKP1, CD151, CXCL13, TGM2,
PDZD2, ADGRL2, PAPSS2, LHFPL6, LAMB3, KANK1, ADAM9, VLDLR, APOD, EGR2, KDR, SSR4, SCGB1A1, SPRR3, SPTBN1, SERPINB4, CTSC, CYP4B1, S100A2, JAG1, ACTB, AKR1B1, S100A9, EDEM3, NFIL3,
TUBA4A, OPN3, RNASE3, TM4SF1, CD70, SLC75A1, AZU1, GABRP, ELOB, CYB5R2, TLE4, SFRP1, LITAF, FGB, IL1R2, PHLDA1, SPRR2B, PLIN1, PDZK1IP1, PIEZO1, KLK10, MALL, RPS17, WWTR1, CA12,
LIF, GPX3, CRYAB, ALDH1A1, ADIPOQ, TRIO, DNMBP, FLRT3, IKBKE, HIGD2A, SFTPC, TNFRSF12A, CPA4, ALOX5AP, CALML3, TGFA, RGS5, SERPINB5, P3H2, SCNN1B, CRCT1, LGALS3BP, SPINK5, PPL, TRIM29,
SLPI, AKR1C3, S100A7, CXCL5, PLPP2, S100A8, TNFRSF21, FABP4, MET, PRSS23, CYP1B1, MYO6, FNDC3B, SYNM, SOX11, GSTP1, TACC2, C3, KLK11, KRT5, PCNA, MPO, SLC6A14, PTX3, KRT15,
CITED2, LPIN1, GABRE, KRT6B, ITGA3, ME3, SFTPA2, DNAJB6, RHCG, PMAIP1, RASSF4, MIA, DKK1, CAV2, UCHL1, KRT6A, SFTPB, EFNA5, KRT7, CDKN1A, AKR1B10, POU2AF1
